Organism: Homo sapiens
Source: Harmonizome dataset CMAP Signatures of Differentially Expressed Genes for Small Molecules
Set type: small molecule perturbation
Association: gene-small molecule associations by differential expression of gene following small molecule perturbation
Measurement: gene expression by microarray

Increased expression (100):
- PITX1 (paired like homeodomain 1)
- CARD14 (caspase recruitment domain family member 14)
- SPOCK2 (SPARC (osteonectin), cwcv and kazal like domains proteoglycan 2)
- DNAJB2 (DnaJ heat shock protein family (Hsp40) member B2)
- NDE1 (nudE neurodevelopment protein 1)
- CDK12 (cyclin dependent kinase 12)
- WBP2 (WW domain binding protein 2)
- AP2S1 (adaptor related protein complex 2 subunit sigma 1)
- PBX2 (PBX homeobox 2)
- SIRT5 (sirtuin 5)
- PDPK1 (3-phosphoinositide dependent protein kinase 1)
- SAFB2 (scaffold attachment factor B2)
- HOMER3 (homer scaffold protein 3)
- TFPI (tissue factor pathway inhibitor)
- MAP3K12 (mitogen-activated protein kinase kinase kinase 12)
- ZFP36L1 (ZFP36 like 1 zinc finger CCCH-type)
- BTG2 (BTG anti-proliferation factor 2)
- SUN2 (Sad1 and UNC84 domain containing 2)
- FRMD4A (FERM domain containing 4A)
- DCAF7 (DDB1 and CUL4 associated factor 7)
- BUD31 (BUD31 spliceosome associated protein)
- CHD3 (chromodomain helicase DNA binding protein 3)
- PRR4 (proline rich 4)
- EMSY (EMSY transcriptional repressor, BRCA2 interacting)
- PLEKHA6 (pleckstrin homology domain containing A6)
- SMG6 (SMG6 nonsense mediated mRNA decay factor)
- LMO2 (LIM domain only 2)
- FGD1 (FYVE, RhoGEF and PH domain containing 1)
- DDIT4 (DNA damage inducible transcript 4)
- TMEM63A (transmembrane protein 63A)
- DMPK (DM1 protein kinase)
- NLRX1 (NLR family member X1)
- CLMN (calmin)
- ZDHHC7 (zDHHC palmitoyltransferase 7)
- IL4R (interleukin 4 receptor)
- MYO1B (myosin IB)
- ARAP1 (ArfGAP with RhoGAP domain, ankyrin repeat and PH domain 1)
- TMEM80 (transmembrane protein 80)
- CREM (cAMP responsive element modulator)
- GPER1 (G protein-coupled estrogen receptor 1)
- EZH1 (enhancer of zeste 1 polycomb repressive complex 2 subunit)
- DRC9 (dynein regulatory complex subunit 9)
- POMT2 (protein O-mannosyltransferase 2)
- SOX4 (SRY-box transcription factor 4)
- ABCD4 (ATP binding cassette subfamily D member 4)
- UNC93B1 (unc-93B1 regulator of TLR signaling)
- STARD3 (StAR related lipid transfer domain containing 3)
- PIK3R3 (phosphoinositide-3-kinase regulatory subunit 3)
- CNPPD1 (cyclin Pas1/PHO80 domain containing 1)
- KDM7A (lysine demethylase 7A)
- TRIM21 (tripartite motif containing 21)
- FBXO9 (F-box protein 9)
- HDAC5 (histone deacetylase 5)
- CCDC68 (coiled-coil domain containing 68)
- SFXN3 (sideroflexin 3)
- PIP4K2B (phosphatidylinositol-5-phosphate 4-kinase type 2 beta)
- ZER1 (zyg-11 related cell cycle regulator)
- EXOC7 (exocyst complex component 7)
- CAMK1 (calcium/calmodulin dependent protein kinase I)
- LAMP1 (lysosome associated membrane protein 1)
- MYCL (MYCL proto-oncogene, bHLH transcription factor)
- TBL1X (transducin beta like 1 X-linked)
- CORO2A (coronin 2A)
- KHNYN (KH and NYN domain containing)
- CYP1A1 (cytochrome P450 family 1 subfamily A member 1)
- ZNF500 (zinc finger protein 500)
- RNF43 (ring finger protein 43)
- ALDH3B1 (aldehyde dehydrogenase 3 family member B1)
- ADCK2 (aarF domain containing kinase 2)
- HMOX1 (heme oxygenase 1)
- ABCC3 (ATP binding cassette subfamily C member 3)
- NUAK1 (NUAK family kinase 1)
- CLIP1 (CAP-Gly domain containing linker protein 1)
- VPS37A (VPS37A subunit of ESCRT-I)
- ID1 (inhibitor of DNA binding 1)
- LYPD1 (LY6/PLAUR domain containing 1)
- MTAP (methylthioadenosine phosphorylase)
- MICAL1 (microtubule associated monooxygenase, calponin and LIM domain containing 1)
- GCNT1 (glucosaminyl (N-acetyl) transferase 1)
- ABCB9 (ATP binding cassette subfamily B member 9)
- SLC6A8 (solute carrier family 6 member 8)
- MTMR3 (myotubularin related protein 3)
- ZNF821 (zinc finger protein 821)
- OAS2 (2'-5'-oligoadenylate synthetase 2)
- GRIK5 (glutamate ionotropic receptor kainate type subunit 5)
- STAG3L1 (STAG3 cohesin complex component like 1 (pseudogene))
- SASH1 (SAM and SH3 domain containing 1)
- HFE (homeostatic iron regulator)
- ZNF226 (zinc finger protein 226)
- LYN (LYN proto-oncogene, Src family tyrosine kinase)
- PTK6 (protein tyrosine kinase 6)
- STON1 (stonin 1)
- RXRA (retinoid X receptor alpha)
- CUL7 (cullin 7)
- DPY19L1P1 (DPY19L1 pseudogene 1)
- MYLIP (myosin regulatory light chain interacting protein)
- FBXL18 (F-box and leucine rich repeat protein 18)
- KYNU (kynureninase)
- EGFL7 (EGF like domain multiple 7)
- RECQL5 (RecQ like helicase 5)

Decreased expression (99):
- ATAD3A (ATPase family AAA domain containing 3A)
- FAAP100 (FA core complex associated protein 100)
- GNA13 (G protein subunit alpha 13)
- LOC257152
- SSR3 (signal sequence receptor subunit 3)
- EGR3 (early growth response 3)
- MPPED2 (metallophosphoesterase domain containing 2)
- XRCC3 (X-ray repair cross complementing 3)
- RHOBTB1 (Rho related BTB domain containing 1)
- SAMHD1 (SAM and HD domain containing deoxynucleoside triphosphate triphosphohydrolase 1)
- MUL1 (mitochondrial E3 ubiquitin protein ligase 1)
- MBTPS2 (membrane bound transcription factor peptidase, site 2)
- EFNA3 (ephrin A3)
- C21orf91 (chromosome 21 open reading frame 91)
- AMD1 (adenosylmethionine decarboxylase 1)
- FSTL3 (follistatin like 3)
- CA2 (carbonic anhydrase 2)
- E2F6 (E2F transcription factor 6)
- SNAPC2 (small nuclear RNA activating complex polypeptide 2)
- TXLNG (taxilin gamma)
- CBX4 (chromobox 4)
- CWF19L1 (CWF19 like cell cycle control factor 1)
- EXOC5 (exocyst complex component 5)
- SGPP1 (sphingosine-1-phosphate phosphatase 1)
- FHL2 (four and a half LIM domains 2)
- POP1 (POP1 ribonuclease P/MRP subunit)
- ZNF211 (zinc finger protein 211)
- TIPARP (TCDD inducible poly(ADP-ribose) polymerase)
- ACTR3B (actin related protein 3B)
- TOMM22 (translocase of outer mitochondrial membrane 22)
- ADAM15 (ADAM metallopeptidase domain 15)
- CDKN2AIP (CDKN2A interacting protein)
- NPY1R (neuropeptide Y receptor Y1)
- C1orf56 (chromosome 1 open reading frame 56)
- YIPF5 (Yip1 domain family member 5)
- MVD (mevalonate diphosphate decarboxylase)
- ACTR8 (actin related protein 8)
- PPM1E (protein phosphatase, Mg2+/Mn2+ dependent 1E)
- FAM30A (family with sequence similarity 30 member A)
- SLC38A12 (solute carrier family 38 member 12)
- TGFBRAP1 (transforming growth factor beta receptor associated protein 1)
- CBFA2T3 (CBFA2/RUNX1 partner transcriptional co-repressor 3)
- MYC (MYC proto-oncogene, bHLH transcription factor)
- XBP1 (X-box binding protein 1)
- GMEB1 (glucocorticoid modulatory element binding protein 1)
- BYSL (bystin like)
- INCENP (inner centromere protein)
- KMT5A (lysine methyltransferase 5A)
- BCL11B (BCL11 transcription factor B)
- GALK1 (galactokinase 1)
- HSD17B8 (hydroxysteroid 17-beta dehydrogenase 8)
- PRSS23 (serine protease 23)
- NPY5R (neuropeptide Y receptor Y5)
- CEP85 (centrosomal protein 85)
- ZNF205 (zinc finger protein 205)
- SGK1 (serum/glucocorticoid regulated kinase 1)
- MYBL1 (MYB proto-oncogene like 1)
- DDA1 (DET1 and DDB1 associated 1)
- CXCL12 (C-X-C motif chemokine ligand 12)
- TMEM230 (transmembrane protein 230)
- ZNF562 (zinc finger protein 562)
- METTL8 (methyltransferase 8, tRNA N3-cytidine)
- DYNC2H1 (dynein cytoplasmic 2 heavy chain 1)
- GTF2I (general transcription factor IIi)
- LSM14B (LSM family member 14B)
- HLA-DRB1 (major histocompatibility complex, class II, DR beta 1)
- BRIP1 (BRCA1 interacting DNA helicase 1)
- CISH (cytokine inducible SH2 containing protein)
- SIAH2 (siah E3 ubiquitin protein ligase 2)
- FBXL6 (F-box and leucine rich repeat protein 6)
- METTL1 (methyltransferase 1, tRNA methylguanosine)
- CHST11 (carbohydrate sulfotransferase 11)
- RAPGEFL1 (Rap guanine nucleotide exchange factor like 1)
- FOXC1 (forkhead box C1)
- SCYL2 (SCY1 like pseudokinase 2)
- RRS1 (regulator of ribosome synthesis 1)
- WWC2 (WW and C2 domain containing 2)
- MPDU1 (mannose-P-dolichol utilization defect 1)
- HSPB8 (heat shock protein family B (small) member 8)
- RASGRP1 (RAS guanyl releasing protein 1)
- ZSCAN31 (zinc finger and SCAN domain containing 31)
- CUEDC1 (CUE domain containing 1)
- PTPRE (protein tyrosine phosphatase receptor type E)
- GABPA (GA binding protein transcription factor subunit alpha)
- SLC6A14 (solute carrier family 6 member 14)
- TMEM164 (transmembrane protein 164)
- BAGE (B melanoma antigen)
- IER3 (immediate early response 3)
- STC2 (stanniocalcin 2)
- PDZK1 (PDZ domain containing 1)
- UBQLN4 (ubiquilin 4)
- PGCKA1 (PDCD10 and GCKIII kinases associated 1)
- DGCR11 (DiGeorge syndrome critical region gene 11)
- GJA1 (gap junction protein alpha 1)
- KCNF1 (potassium voltage-gated channel modifier subfamily F member 1)
- TSKU (tsukushi, small leucine rich proteoglycan)
- NIP7 (nucleolar pre-rRNA processing protein NIP7)
- ANKRD40 (ankyrin repeat domain 40)
- CYP26A1 (cytochrome P450 family 26 subfamily A member 1)

Gene set: fulvestrant-1630
